# GSE200159_1_v_0_setd4_mouse

Organism: Mus musculus (genes given as human orthologs)
Source: Harmonizome dataset RummaGEO Gene Perturbation Signatures
Set type: gene perturbation
Association: gene-gene perturbation associations by differential expression of genes across RNA-seq samples from NCBI GEO
Measurement: gene expression by RNA-seq

nscs adv gfp control brain cell line primary neural stem wt vs nscs setd4 oe brain cell line primary neural stem overexpression adv gfp (RummaGEO, )

Decreased expression (447):
SKA2, POLR1A, INSR, STRAP, UQCRC2, ZNRF2, CSDC2, ERMP1, TRIM28, DNMT1, CDC42EP1, MTRR, TIMP4, ABTB3, SPRY1, ITGB1, PRKACB, BRCA1, NAP1L1, HEATR3, PPAT, TP53BP1, METAP1, NSD2, TOPBP1,
TFDP1, PRRX1, MMS22L, IPO4, UHRF1, ANGPT2, MIS12, AFG2A, UBE2C, KIF4A, SPRY4, HPF1, AKAP12, PSMD1, CENPF, CEP55, TMA16, MTMR11, RAPGEF4, NCAPH, PSMG1, PRKCB, G3BP2, MCM10, USP10,
SLC6A6, MYO16, WDR12, CDCA8, CCNF, MCM3, TBC1D1, EEF1E1, DBF4, CKAP2L, MSN, SMYD5, TBL3, NPNT, PTPRN, PSMD14, USP15, WDR43, KIF11, TSPAN4, TP53I11, PCLAF, AHCYL2, LIPH, CCT6A,
CARM1, SLC5A3, PRC1, TRIB1, OSBPL10, KIZ, EPN2, TPX2, GFRA1, LDLR, SRSF3, UBAP2, KIF20A, NPTXR, AUNIP, OXR1, IL1RAP, RBPMS2, CCNB1, ARHGAP31, ATAD2, GSPT1, ETV5, PBK, EIF2B1,
OCIAD2, HSPA5, MTAP, WDR36, DGKK, EIF5B, HSPH1, SPRED2, NPLOC4, PPM1F, TCP1, RASSF3, ARHGAP18, KIF23, CDK1, KIRREL3, CRTAP, IGFBP3, SF3B3, COPG1, MTA1, UBE3C, ADSS2, MAD2L1, IER3IP1,
NOC2L, DNAAF5, CLCF1, AOX1, PDE2A, CBFB, POM121C, CKS1B, LINS1, DUSP6, IRS2, MCM6, STK17B, MCM4, GEMIN5, INPP5F, TEX30, TMPO, CS, WDR77, CRK, NDUFAB1, ABCG2, CKS2, SNRPD1,
AURKB, DHFR, HDAC2, PCBP3, SLC7A1, VAV3, CADPS, SYNJ2, CDK2, CHAF1A, KIF18B, CHST11, RFLNA, CERS5, KCNJ2, ANK3, NCAPD2, LAMB1, MRPL3, UBQLN4, MAST2, PMPCA, LRRC59, E2F8, ADGRL2,
IQGAP1, LMO4, IARS1, S100A10, MASTL, NEFL, ELAVL1, CNGB3, LSM2, PREP, NEFM, JAG1, TMEM97, LYN, SHROOM4, SLC35A4, ARHGAP11A, BAZ1B, ENOPH1, EIF3A, AIMP2, TSR1, NTS, MYC, GORASP2,
NPTX2, EPB41L1, MKI67, BMP7, NOAZFP, RXYLT1, IMMP2L, RHOQ, INTS3, LRATD2, XYLT1, SIPA1L3, CTPS1, TSPAN5, OSBPL6, HPRT1, CREB3L2, KCNC1, AMOTL1, MORF4L2, CCT8, HSD17B7, NPM1, CLIC4, CHEK1,
CCT4, MTHFD2, TPM4, TRIM16, PLK4, HSPA9, IQGAP2, USP51, RRP1B, FOSL1, PPP4R2, CCT2, PCNA, TIPIN, ADAM19, ANLN, NUDT4, SMAD3, ANXA2, TUBA1B, EIF2S1, CCNE1, LEAP2, CYP24A1, FRMD4A,
CAMKK2, PDXK, HSPD1, LPO, MCM2, SCRN1, ACSL5, INCENP, MELK, VRK1, SHISA3, WEE1, HMGA2, NUP88, TUBB, SPRED3, KMT5A, CERS2, DLK1, FIGNL1, NRCAM, SYT6, RSL1D1, XRCC5, MAN2A1,
BEND4, CDC45, RPTOR, MLLT11, CALM2, CX3CL1, CDR2L, POLE4, MCM5, STIL, FLNC, HSP90AA1, CYCS, CHST2, ITGAV, ADAM12, RAD51, FOXM1, ADAMTS14, CDT1, HIP1, IGF2BP2, FASN, SMARCC1, MYBBP1A,
TPM3, HNF4G, SRPRA, LRP8, SLC1A4, PPP2R2A, PLP2, IL10RB, DKC1, FLT1, LMAN1, DDX10, GOLGA7B, BUB1B, MRPS6, CDH2, ARK2N, GARS1, WWTR1, NDC80, PUM3, PTBP1, FUT8, NCEH1, TAFA2,
NADK, EFEMP2, CCNA2, STAMBPL1, DIO2, CCHCR1, NPTX1, WDR62, CLPTM1L, NUCLEOLIN, FBN2, SNX31, NUP188, NUP93, HBEGF, GALNT7, OLA1, SF1, SLC25A13, OSBPL3, TOP2A, EIF2B3, CENPN, ADRB1, PRPF19,
ASPM, NUP205, ARPC1B, SCG2, MAP1B, HIVEP3, ESD, KLF10, SLC20A1, ERCC6L, ATP10A, FZD7, HAT1, NSUN2, FASTKD4, ERGIC1, TIMELESS, SRSF2, ATIC, TARS1, MAMDC2, KARS1, PABPC1, LTBP1, GTSE1,
MYCBP2, DHCR24, PRMT1, NEK6, SSR1, ANXA3, IPO5, AAAS, RBBP7, RHBDF1, NOP56, PLK2, KNTC1, CORO2B, ERLIN1, LRRK1, FBLIM1, GOLM1, DUSP7, STIP1, VDAC3, E2F4, UTP20, PALS2, FNTA,
RRM2, SLCO3A1, CPNE2, PPRC1, RBL1, VGF, CDCA7L, UTP4, KPNB1, SKP2, UPP1, JPT2, TFAM, IQGAP3, CA2, HS2ST1, ACTR2, PSAT1, TIMCC, PLK1, KPNA2, NUF2, TRIP13, LRPPRC, CDH13,
ARPC2, NAT10, DNER, MYO1E, PIEZO1, DCUN1D5, CCND2, PPP2R2D, FAM171A1, TOPORS, RRM1, ZNRF3, NUSAP1, PRMT5, MTR, CCND1, GOLT1B, GCSH, CDCA2, PTPRJ, SNRPE, SEPTIN11

Study: GSE200159
Link: https://rummageo.com/term-search?q=GSE200159
